# ZNF25

Organism: Homo sapiens
Source: CM4AI KOLF21J CRISPRi Gene Perturbation Atlas, Harmonizome

Up-regulated genes (281):
AASDH, ACBD6, ACKR5, ACR, AFTPH, AGPAT3, AGR2, AIF1, AKAP11, ALCAM, ALDH8A1, ALOX5AP, AMD1, ANGEL2, ANKRD62, APOBEC4, APOL4, ARID3B, ARIH2, ARMCX5-GPRASP2, ARMH2, ASB15, ASCL2, ASGR2, ATF1,
AZGP1, B3GALT2, B3GNT9, BHLHE40, BHMT, BLK, BOD1L2, BPIFC, BSPH1, BSX, C15orf62, C1QL2, CALCA, CAPS, CCDC187, CCR6, CD244, CD48, CDA, CDC5L, CDH17, CDK5R2, CES1, CFAP126, CGNL1,
CHD4, CHLSN, CHST12, CLEC17A, CLEC19A, CLEC20A, COL11A2, COPS5, COX6A2, COX6B1, CPNE8, CRB1, CROCC2, CRX, CRYGA, CSAG3, CTNNA1, CXCL16, CXorf58, CXorf65, CYP21A2, DAND5, DCAF8L2, DDX55, DEFB124,
DLX4, DMTN, DNAJA2, DOK2, DYNC1I1, ECE2, EFNA5, ENDOU, ENKD1, ENTHD1, FABP12, FATE1, FBF1, FBXO39, FCMR, FEN1, FGF4, FOXF2, FOXN4, GBA2, GJB1, GJD3, GNAT3, GOLGA6B, GPR119,
GPR143, GPR55, GPR88, GPT, GRIN1, GSC2, GTPBP8, H1-1, H2AC1, HEBP2, HEG1, HHIPL2, HIC1, HRG, HRH4, IFI27L1, IGLON5, IL10RA, IL17B, ILF3, IMMP2L, INSYN1, ITGA3, IZUMO1, KCNB2,
KCNE4, KCNG4, KCTD8, KDR, KIT, KRTAP5-2, LAMP5, LEP, LGI1, LILRA6, LPAR5, LRP8, LST1, LY6L, LY96, LYZL6, M1AP, MAGI1, MAIP1, MKNK1, MOSPD2, MSANTD1, MTAP, MTFR2, MUC5B,
N4BP1, NAGLU, NASP, NCBP2, NELL2, NFILZ, NHLRC4, NLRP14, NLRP6, NPHS2, NPIPA9, NPPB, NR2C2AP, NUDT15, NUPR1, OAS2, OAZ3, OGFOD2, OOSP1, OR10A2, OR11H4, OR1C1, OR1R1, OR2T12, OR5P3,
OR6X1, OR7C1, OR9Q1, OSBPL6, OSGIN1, OTOP1, OXT, P2RY6, PCDHA3, PCDHA7, PCDHGB1, PDIA2, PDYN, PFKL, PGC, PIK3C3, PIK3R1, PLAAT4, PLPP4, PRR29, PTGS1, PTPN20, PVRIG, RABGGTB, RABL6,
RASGRF2, RFX6, RGPD4, RHCG, RNF185, RNF217, RNF227, RNLS, ROS1, RSAD1, RUFY4, S100A14, S100B, S1PR1, SCML4, SCN2B, SCNN1G, SCRT1, SENP6, SERAC1, SIGLEC15, SLC22A24, SLC32A1, SLC45A2, SLC9A3,
SLC9B1, SMIM22, SMLR1, SOSTDC1, SOWAHB, SPAAR, SPATA20, SPATA31G1, SPATA9, SPI1, SPINK14, SPINK6, SPINK7, SPMIP1, SSR1, STAP1, STING1, SULT2A1, TAS2R41, TBATA, TBC1D32, TEKTL1, TEX35, TF, TGIF2LX,
THBD, THTPA, TMEM132E, TMEM236, TMPRSS3, TNFRSF13B, TNFRSF4, TNFSF9, TPBGL, TRADD, TREML2, TRPS1, TTC23, TTC24, TYR, UBXN8, UGT1A8, USP1, USP28, USP36, UTS2R, VASH2, VIL1, VSTM1, WRN,
XKR3, XKRX, ZBTB26, ZNF324, ZNF397, ZNF592
